# FOXH1

Organism: Homo sapiens
Source: Harmonizome dataset CM4AI KOLF21J CRISPRi Gene Perturbation Atlas
Set type: gene perturbation
Association: gene-gene perturbation associations by differential expression of gene A following perturbation of gene B
Measurement: gene expression by RNA-seq

forkhead box H1. FOXH1 encodes a human homolog of Xenopus forkhead activin signal transducer-1. FOXH1 protein binds SMAD2 and activates an activin response element via binding the DNA motif TGT(G/T)(T/G)ATT. [provided by RefSeq, Jul 2008] (NCBI Entrez Gene Database, 8928)

Increased expression (245):
CEACAM20, SP7, GADL1, LY6H, OR1L8, OR51M1, CRX, NUDT18, SPINK13, KCNRG, MYOM2, GJB2, FFAR4, UCP1, PAX8, TYRP1, SIGLEC9, XCL1, PBOV1, ZNF441, SAG, ADGRG7, IL23R, TPSD1, NPR3,
FXYD3, CD33, NPC1L1, LTB4R2, HABP2, ELOVL3, TREX2, OR1C1, SLC39A12, PTGS2, ADRB3, CEACAM8, HES2, NR4A3, GJA10, AZGP1, CFAP99, ATP13A5, ELAVL4, BPIFA2, FRMD7, FAM3D, SLC22A10, PLVAP, MYH13,
CYP2F1, IL5, TFEC, LRIT1, SPMIP7, ANXA13, AWAT2, DSG1, OR7C1, CFHR1, SIX6, SPINK4, NANOS3, COX8C, PCDHGC5, TRIM15, TSGA13, UGT1A6, RPS27L, CELF6, HEATR9, TMEM212, FAM187B, LAPTM5, ENPP6,
NAPSA, PGA3, MAP3K7CL, IL1R2, TLR1, CST1, CBY2, F2RL3, NIPAL4, CD5L, EMP1, P2RY13, MEIOSIN, MUC19, WFDC8, OR1M1, ERICH6B, PLAAT3, GASK1B, LORICRIN, BNIP5, NOX1, GJB6, BPIFB4, PRM1,
CPHXL, AQP7, KLK7, H3C13, TM4SF19, CNR2, PLA2G5, RIIAD1, CIMIP7, CIMIP2A, ITGAM, TRIM7, SMIM45, THRB, SAMD7, ANTXRL, EZHIP, CALHM4, SPEF1, SLC17A8, NT5C1B, HIGD2B, CHRFAM7A, NOG, SLX1A,
CD80, H2BC1, SMIM22, KCNC2, GBP6, PROP1, NAT16, SPNS2, DMTN, KRTAP10-5, SCN3A, CROCC2, ALOX15B, CCDC9B, PCDHGB4, GPX5, KCNK7, SCML4, IL17REL, DLD, FER1L6, ZBTB8A, COX10, MYH9, GSTT2,
HTR3E, RNF220, SEC31A, TMEM45A, SEC23IP, UQCRFS1, ZNF226, TSHZ3, FAT4, GNB1, ATG4C, TUBB2B, PAK1, SLF1, TIMP4, JPH2, FERRY3, GLIS1, SV2A, RPS29, ALDH1A1, NRG3, TTC1, APOL6, NOD2,
PSORS1C1, PRKCQ, E2F1, CLEC2A, BBS9, WNT9B, SLC5A9, CCNE1, TNFRSF10C, KCNH8, RYBP, TAFAZZIN, FBRS, ANAPC13, NTF4, LAMB3, CH25H, NPIPB9, AUTS2, DDB2, ZNF568, ZCCHC10, KIAA0319, ITGA7, TRIB1,
PRDX6, ECH1, TAC3, ERCC4, FA2H, SDK2, ASF1B, CIC, ENC1, DMXL1, HJURP, PTK2, TERF1, COPA, APC2, MAIP1, OSBP2, RNF112, FAM171B, EIF4E1B, ADGRG3, LSM7, YOD1, SLC6A3, NAA38,
DCK, XDH, NMU, MAP7, PRRG1, JADE1, SMARCE1, PHPT1, GANC, SLC36A1, ARMC3, FGGY, DENND2D, SAPCD1, KLRB1, RBPJ, CCDC186, GTF2H2C, EVC2, FN1

Decreased expression (135):
- LKAAEAR1 (LKAAEAR motif containing 1)
- PDZD7 (PDZ domain containing 7)
- C1QL2 (complement C1q like 2)
- TOMM7 (translocase of outer mitochondrial membrane 7)
- EPOP (elongin BC and polycomb repressive complex 2 associated protein)
- CCDC198 (coiled-coil domain containing 198)
- CCDC154 (coiled-coil domain containing 154)
- SCN2B (sodium voltage-gated channel beta subunit 2)
- OLFML1 (olfactomedin like 1)
- SIX3 (SIX homeobox 3)
- TDRD10 (tudor domain containing 10)
- LAIR1 (leukocyte associated immunoglobulin like receptor 1)
- NFAM1 (NFAT activating protein with ITAM motif 1)
- CARD6 (caspase recruitment domain family member 6)
- MYL3 (myosin light chain 3)
- LEKR1 (leucine, glutamate and lysine rich 1)
- LTB (lymphotoxin beta)
- VCX (variable charge X-linked)
- ACVR1B (activin A receptor type 1B)
- ASIC4 (acid sensing ion channel subunit family member 4)
- KCNH3 (potassium voltage-gated channel subfamily H member 3)
- ZBED6 (zinc finger BED-type containing 6)
- HIGD1C (HIG1 hypoxia inducible domain family member 1C)
- CP (ceruloplasmin)
- TRPV3 (transient receptor potential cation channel subfamily V member 3)
- CFHR3 (complement factor H related 3)
- GPC4 (glypican 4)
- GPC6 (glypican 6)
- SLC36A2 (solute carrier family 36 member 2)
- ITGB5 (integrin subunit beta 5)
- ADCY4 (adenylate cyclase 4)
- ETV3L (ETS variant transcription factor 3 like)
- ANKRD61 (ankyrin repeat domain 61)
- APOBEC1 (apolipoprotein B mRNA editing enzyme catalytic subunit 1)
- CCDC73 (coiled-coil domain containing 73)
- GATA4 (GATA binding protein 4)
- P2RY8 (P2Y receptor family member 8)
- SYCP1 (synaptonemal complex protein 1)
- DRD2 (dopamine receptor D2)
- PCDHGA3 (protocadherin gamma subfamily A, 3)
- BCO1 (beta-carotene oxygenase 1)
- COL17A1 (collagen type XVII alpha 1 chain)
- HMGB3 (high mobility group box 3)
- CFAP90 (cilia and flagella associated protein 90)
- BSPRY (B-box and SPRY domain containing)
- C11orf24 (chromosome 11 open reading frame 24)
- NSMCE4A (NSE4A component of SMC5/6 complex)
- TAGLN (transgelin)
- CRABP1 (cellular retinoic acid binding protein 1)
- SLC29A4 (solute carrier family 29 member 4)
- GALNT17 (polypeptide N-acetylgalactosaminyltransferase 17)
- SLC25A1 (solute carrier family 25 member 1)
- KIAA1671 (KIAA1671)
- B3GAT3 (beta-1,3-glucuronyltransferase 3)
- TAS2R4 (taste 2 receptor member 4)
- RNF144A (ring finger protein 144A)
- ECEL1 (endothelin converting enzyme like 1)
- CALD1 (caldesmon 1)
- TTC39C (tetratricopeptide repeat domain 39C)
- LPAR1 (lysophosphatidic acid receptor 1)
- SFRP1 (secreted frizzled related protein 1)
- SF3A1 (splicing factor 3a subunit 1)
- KIF4A (kinesin family member 4A)
- NDUFB9 (NADH:ubiquinone oxidoreductase subunit B9)
- LIAS (lipoic acid synthetase)
- ANK3 (ankyrin 3)
- CENPI (centromere protein I)
- ABCG5 (ATP binding cassette subfamily G member 5)
- VPS35 (VPS35 retromer complex component)
- COG4 (component of oligomeric golgi complex 4)
- TMED9 (transmembrane p24 trafficking protein 9)
- LTBP4 (latent transforming growth factor beta binding protein 4)
- FOXH1 (forkhead box H1)
- LRP3 (LDL receptor related protein 3)
- ERVH48-1 (endogenous retrovirus group 48 member 1, envelope)
- HEMK1 (HemK methyltransferase 1, mitochondrial release factors N(5)-glutamine)
- GPAT3 (glycerol-3-phosphate acyltransferase 3)
- PCDH12 (protocadherin 12)
- TTBK1 (tau tubulin kinase 1)
- TMEM213 (transmembrane protein 213)
- CREG2 (cellular repressor of E1A stimulated genes 2)
- NOL3 (nucleolar protein 3)
- FAM186B (family with sequence similarity 186 member B)
- HSPB2 (heat shock protein family B (small) member 2)
- SFN (stratifin)
- HPD (4-hydroxyphenylpyruvate dioxygenase)
- MAGED1 (MAGE family member D1)
- CUL3 (cullin 3)
- MTIF3 (mitochondrial translational initiation factor 3)
- USP53 (ubiquitin specific peptidase 53)
- ZXDC (ZXD family zinc finger C)
- FZD5 (frizzled class receptor 5)
- SMIM14 (small integral membrane protein 14)
- TUBA4A (tubulin alpha 4a)
- C17orf114 (chromosome 17 open reading frame 114)
- LTV1 (LTV1 ribosome biogenesis factor)
- MRPL54 (mitochondrial ribosomal protein L54)
- ATXN7L3 (ataxin 7 like 3)
- ETS2 (ETS proto-oncogene 2, transcription factor)
- SLC7A5 (solute carrier family 7 member 5)
- SPARC (secreted protein acidic and cysteine rich)
- LARP1B (La ribonucleoprotein 1B)
- ZNF749 (zinc finger protein 749)
- PPP1R21 (protein phosphatase 1 regulatory subunit 21)
- PMAIP1 (phorbol-12-myristate-13-acetate-induced protein 1)
- XKRX (XK related X-linked)
- OVOL1 (ovo like transcriptional repressor 1)
- DRP2 (dystrophin related protein 2)
- TMEM170B (transmembrane protein 170B)
- NEBL (nebulette)
- PACRG (parkin coregulated)
- APOL2 (apolipoprotein L2)
- TOX3 (TOX high mobility group box family member 3)
- RASSF3 (Ras association domain family member 3)
- KCTD1 (potassium channel tetramerization domain containing 1)
- LUZP1 (leucine zipper protein 1)
- IGF1R (insulin like growth factor 1 receptor)
- ZNF675 (zinc finger protein 675)
- IL32 (interleukin 32)
- DOC2B (double C2 domain beta)
- IL6ST-DT (IL6ST divergent transcript)
- SNRNP25 (small nuclear ribonucleoprotein U11/U12 subunit 25)
- PLCZ1 (phospholipase C zeta 1)
- TMEM106C (transmembrane protein 106C)
- FBLIM1 (filamin binding LIM protein 1)
- MCRIP2 (MAPK regulated corepressor interacting protein 2)
- MGAT4C (MGAT4 family member C)
- BAZ2B (bromodomain adjacent to zinc finger domain 2B)
- HNRNPA1L3 (heterogeneous nuclear ribonucleoprotein A1 like 3)
- RASGRF2 (Ras protein specific guanine nucleotide releasing factor 2)
- PLCB3 (phospholipase C beta 3)
- BCL7A (BAF chromatin remodeling complex subunit BCL7A)
- MATN3 (matrilin 3)
- PPP1R42 (protein phosphatase 1 regulatory subunit 42)
- WDR24 (WD repeat domain 24)
